CPC014 PC3 24H-tretinoin-10.0
Homo sapiens, Enrichr library LINCS L1000 Chem Pert

Set type: genes differentially expressed after treatment with a drug or compound
Resource: https://clue.io/

Up-regulated or higher (26):
- EPOR (erythropoietin receptor)
- DDB2 (damage specific DNA binding protein 2)
- ARIH1 (ariadne RBR E3 ubiquitin protein ligase 1)
- TBC1D1 (TBC1 domain family member 1)
- CYP51A1 (cytochrome P450 family 51 subfamily A member 1)
- YIPF1 (Yip1 domain family member 1)
- NEU2 (neuraminidase 2)
- DDX28 (DEAD-box helicase 28)
- SMNDC1 (survival motor neuron domain containing 1)
- BMP10 (bone morphogenetic protein 10)
- PAX8 (paired box 8)
- BCL6 (BCL6 transcription repressor)
- HUS1 (HUS1 checkpoint clamp component)
- PTPRC (protein tyrosine phosphatase receptor type C)
- DMWD (DM1 locus, WD repeat containing)
- STK38 (serine/threonine kinase 38)
- FBXO9 (F-box protein 9)
- PIGF (phosphatidylinositol glycan anchor biosynthesis class F)
- EIF3A (eukaryotic translation initiation factor 3 subunit A)
- SHC1 (SHC adaptor protein 1)
- CNR1 (cannabinoid receptor 1)
- CDC14A (cell division cycle 14A)
- POU5F1P4 (POU class 5 homeobox 1 pseudogene 4)
- B9D2 (B9 domain containing 2)
- FRZB (frizzled related protein)
- APBA1 (amyloid beta precursor protein binding family A member 1)

Down-regulated or lower (26):
- ABCD3 (ATP binding cassette subfamily D member 3)
- ADRA1A (adrenoceptor alpha 1A)
- AMT (aminomethyltransferase)
- AMZ2 (archaelysin family metallopeptidase 2)
- ART3 (ADP-ribosyltransferase 3 (inactive))
- ASAH1 (N-acylsphingosine amidohydrolase 1)
- ASPH (aspartate beta-hydroxylase)
- ATP6V0E1 (ATPase H+ transporting V0 subunit e1)
- AURKA (aurora kinase A)
- CACNB1 (calcium voltage-gated channel auxiliary subunit beta 1)
- CAPNS1 (calpain small subunit 1)
- CARMIL1 (capping protein regulator and myosin 1 linker 1)
- CASP6 (caspase 6)
- CCND1 (cyclin D1)
- CD84 (CD84 molecule)
- CEP85 (centrosomal protein 85)
- CPNE6 (copine 6)
- DENR (density regulated re-initiation and release factor)
- FGFR3 (fibroblast growth factor receptor 3)
- GAPDH (glyceraldehyde-3-phosphate dehydrogenase)
- KIFBP (kinesin family binding protein)
- LYRM1 (LYR motif containing 1)
- PHGDH (phosphoglycerate dehydrogenase)
- TBC1D31 (TBC1 domain family member 31)
- UGDH (UDP-glucose 6-dehydrogenase)
- ZMIZ1 (zinc finger MIZ-type containing 1)
